Organism: Mus musculus
Source: Enrichr library HDSigDB Mouse 2021
Set type: gene signatures collected for Huntington's disease research
Resource: https://www.hdinhd.org/

Genes (17):
- Arsg (arylsulfatase G)
- Clmn (calmin)
- Col11a1 (collagen, type XI, alpha 1)
- Coro6 (coronin 6)
- Elovl7 (ELOVL fatty acid elongase 7)
- Erbb3 (erb-b2 receptor tyrosine kinase 3)
- Fgfr2 (fibroblast growth factor receptor 2)
- H2az1 (H2A.Z variant histone 1)
- Hipk2 (homeodomain interacting protein kinase 2)
- Klhdc7a (kelch domain containing 7A)
- Map3k19 (mitogen-activated protein kinase kinase kinase 19)
- Meg3 (maternally expressed 3)
- mt-Co2 (cytochrome c oxidase II, mitochondrial)
- Myo5b (myosin VB)
- Ngfr (nerve growth factor receptor (TNFR superfamily, member 16))
- Nhsl2 (NHS like 2)
- Nwd1 (NACHT and WD repeat domain containing 1)

Gene list: Genes Changed In Medulla Of 18 Week Old WT Mice Vs Atxn 1 154Q/2Q Mice Both Treated With Vehicle GSE114674
Study: GSE114674
